# BRD-A45498368_WYE-125132_HS578T_3_h_1.11_um

Organism: Homo sapiens
Source: Harmonizome dataset LINCS L1000 CMAP Signatures of Differentially Expressed Genes for Small Molecules
Set type: small molecule perturbation
Association: gene-small molecule associations by differential expression of gene following small molecule perturbation
Measurement: gene expression by L1000 assay

Increased expression (60):
1060P11.3, ACKR3, AMOTL2, ARID5B, ARL4C, ATF3, BTG1, CBLB, CCN2, CCNG2, CCNL1, CD52, CDKN1A, CEBPD, CREB1, CRYAB, CTSK, CXCL14, DARS1, DSP, DUSP6, EGR1, FOSB, GADD45A, GDF15,
GOLGA8A, GPC3, GRB14, GULP1, IER3, IGHM, KLF2, KLF4, KLF6, KRT14, LPAR6, MAFF, MGLL, MS4A1, MYC, NAV2, NFIL3, NR4A2, OSBPL10, PLA2G2A, PPP1R15A, RBP4, SOX4, SOX9, STK17A,
STX1A, SULF1, SULT1C2, TFPI, TIA1, TNC, TOX3, TPD52, TUBB2A, WSB1

Decreased expression (37):
PODXL, TOB1, CYP4B1, JMJD6, CLU, DDIT4, ALDH3A1, PTGDS, ARF3, WT1, VAV3, MYB, CSTA, MT1F, C3, MT1E, FABP5, CTSH, BDH1, LAMA3, DCPH1, SQLE, SLC27A2, CCND3, GCLM,
SKP2, LMO2, CDC25A, BIK, MT1X, PMEL, ASS1, PI3, MAT2A, PEX11A, HSPA2, HSPA1A
